Organism: Homo sapiens
Source: Harmonizome dataset Tahoe Therapeutics Tahoe 100M Perturbation Atlas
Set type: drug perturbation
Association: gene-drug perturbation associations by differential expression of gene following drug perturbation
Measurement: gene expression by RNA-seq

Increased expression (100):
- VGF (VGF nerve growth factor inducible)
- PTMA (prothymosin alpha)
- ENO1 (enolase 1)
- RPS3 (ribosomal protein S3)
- FTL (ferritin light chain)
- RPL37A (ribosomal protein L37a)
- MT2A (metallothionein 2A)
- RPS8 (ribosomal protein S8)
- HSP90AA1 (heat shock protein 90 alpha family class A member 1)
- LOC112694756 (uncharaterized LOC112694756)
- TENM1 (teneurin transmembrane protein 1)
- HSP90AB1 (heat shock protein 90 alpha family class B member 1)
- EIF4A1 (eukaryotic translation initiation factor 4A1)
- TOP2A (DNA topoisomerase II alpha)
- RPL4 (ribosomal protein L4)
- SET (SET nuclear proto-oncogene)
- CENPF (centromere protein F)
- RPLP1 (ribosomal protein lateral stalk subunit P1)
- RPL26 (ribosomal protein L26)
- RPL5 (ribosomal protein L5)
- SMC1A (structural maintenance of chromosomes 1A)
- MCL1 (MCL1 apoptosis regulator, BCL2 family member)
- RPS19 (ribosomal protein S19)
- BHLHE40 (basic helix-loop-helix family member e40)
- TMSB10 (thymosin beta 10)
- RPS12 (ribosomal protein S12)
- ASCL1 (achaete-scute family bHLH transcription factor 1)
- RPL23 (ribosomal protein L23)
- HNRNPH1 (heterogeneous nuclear ribonucleoprotein H1)
- MYH9 (myosin heavy chain 9)
- PNN (pinin, desmosome associated protein)
- RPS17 (ribosomal protein S17)
- ARL6IP1 (ARL6 interacting reticulophagy regulator 1)
- RPL31 (ribosomal protein L31)
- RPL37 (ribosomal protein L37)
- CTNNA1 (catenin alpha 1)
- RBM25 (RNA binding motif protein 25)
- FBL (fibrillarin rRNA 2'-O-methyltransferase)
- FTH1 (ferritin heavy chain 1)
- RPS27 (ribosomal protein S27)
- SF3B2 (splicing factor 3b subunit 2)
- RPS16 (ribosomal protein S16)
- PKM (pyruvate kinase M1/2)
- RPL35 (ribosomal protein L35)
- PSMA7 (proteasome 20S subunit alpha 7)
- GRAMD4 (GRAM domain containing 4)
- RPL30 (ribosomal protein L30)
- NPM1 (nucleophosmin 1)
- RPS27A (ribosomal protein S27a)
- RSRC2 (arginine and serine rich coiled-coil 2)
- CADM1 (cell adhesion molecule 1)
- UBB (ubiquitin B)
- YBX1 (Y-box binding protein 1)
- RPS6 (ribosomal protein S6)
- RPL32 (ribosomal protein L32)
- RPL11 (ribosomal protein L11)
- RPL18 (ribosomal protein L18)
- SOX4 (SRY-box transcription factor 4)
- PLOD2 (procollagen-lysine,2-oxoglutarate 5-dioxygenase 2)
- RPL36 (ribosomal protein L36)
- HNRNPU (heterogeneous nuclear ribonucleoprotein U)
- SCG2 (secretogranin II)
- KPNB1 (karyopherin subunit beta 1)
- CKAP5 (cytoskeleton associated protein 5)
- TAF15 (TATA-box binding protein associated factor 15)
- B2M (beta-2-microglobulin)
- INHBA (inhibin subunit beta A)
- UBA52 (ubiquitin A-52 residue ribosomal protein fusion product 1)
- RPS29 (ribosomal protein S29)
- ASXL1 (ASXL transcriptional regulator 1)
- NAP1L1 (nucleosome assembly protein 1 like 1)
- MXI1 (MAX interactor 1, dimerization protein)
- RACK1 (receptor for activated C kinase 1)
- CALCA (calcitonin related polypeptide alpha)
- NR4A1 (nuclear receptor subfamily 4 group A member 1)
- RPS20 (ribosomal protein S20)
- RPL19 (ribosomal protein L19)
- NAMPT (nicotinamide phosphoribosyltransferase)
- DNAJC5 (DnaJ heat shock protein family (Hsp40) member C5)
- LMNA (lamin A/C)
- MATR3 (matrin 3)
- HNRNPDL (heterogeneous nuclear ribonucleoprotein D like)
- PTP4A2 (protein tyrosine phosphatase 4A2)
- CALM1 (calmodulin 1)
- TPM3 (tropomyosin 3)
- ATP5F1E (ATP synthase F1 subunit epsilon)
- IRS2 (insulin receptor substrate 2)
- SEMA4B (semaphorin 4B)
- PCBP2 (poly(rC) binding protein 2)
- BRD4 (bromodomain containing 4)
- SMOC1 (SPARC related modular calcium binding 1)
- GOLPH3 (golgi phosphoprotein 3)
- PER1 (period circadian regulator 1)
- RPL36AL (ribosomal protein L36a like)
- RPL3 (ribosomal protein L3)
- RPL17-C18orf32 (RPL17-C18orf32 readthrough)
- SEZ6L2 (seizure related 6 homolog like 2)
- RPL7A (ribosomal protein L7a)
- HSPD1 (heat shock protein family D (Hsp60) member 1)
- KTN1 (kinectin 1)

Decreased expression (100):
NALF1, PDE10A, KCND2, KCNB2, NKAIN2, GPC6, GRIK1, SNAP25, RIMS2, FGF14, MYCBP2, ESRRG, SYT1, STXBP5, CACNA1D, PEG10, TSHZ2, PDIA3, PEX5L, ROBO1, RIT2, PDE4B, NCKAP5, ZBTB20, SNTG1,
PLCB1, PELI2, SGIP1, DGKB, NRG1, SMYD3, TENT5A, JAZF1, ADGRL2, ZNF804A, PTCHD4, KCTD8, SLC35F4, BCL2, CNKSR3, GPC5, EEF1G, SYT4, SLC36A4, CACNA2D1, NBEA, GMDS, EGR1, ATF6, RPTOR,
NBAS, GNB1, ANKRD17, ADGRL3, GULP1, AUTS2, ST18, EFNA5, DTNA, TOX, NOVA1, MDGA2, DACH1, COL22A1, COA1, EPHA6, PCSK1, KIF26B, CSMD3, PFN1, UGGT2, TBC1D5, GSE1, ARHGAP26, NLGN1,
CAPRIN1, FNDC3A, SCFD2, P4HB, NRXN1, LTN1, KIAA0825, FKBP9, RGS7, FAF1, CITED2, SSR2, NF1, POU2F1, PRKDC, RNF19A, AOPEP, ZMAT4, MIPOL1, NELL1, CCSER1, SLC30A7, FAT1, GAPDH, NFKBIZ

Gene list: Ivabradine (hydrochloride)_SHP-77
Ivabradine (hydrochloride) perturbation in SHP-77 cell line (Tahoe Therapeutics)
